Organism: Homo sapiens
Source: KnockTF
Method: differential expression after knockdown or knockout of a transcription factor or cofactor; direction is not given

Most changed genes, in the source's order (500):
DNAH11 GSTM5 MAPK10 ZNF114 PPP1R1C OR4N3P KRT78 TMEM108 PLD5 SULF2 PLPP3 SDK1 COL16A1 IGFBP3 CACHD1 KCND2 CIMIP5 A2ML1 OTOF EFNA5 PTPRD SLC6A7 TMEM132A ADAMTS1 PRDM9
HAO2 ADAM28 DMGDH SULF1 LOC100130950 OLFML1 DNAH7 WNT6 TXLNB HS3ST5 ARHGAP20 GRHL3 ESPNP PDGFRB LIN7A ZNF648 EPHA4 ZNF385D ZC3H11D ACSM5 FGF9 ATP1A4 DENND2D BMP4 DLGAP2
LOC388242 EPS8 LGI1 SLIT3 KRT42P COL11A1 NID2 ABHD12B DNAH2 IQCF6 ADAM12 SLC12A3 FAM187B LOC285593 PRR5L SLC7A14 DNAI3 FAM50B MYO5C STARD13 BOC CIMIP2A MMEL1 ZNF704 SGCE
PRKCH ANGPTL3 FAM20C IFI44L LMO3 FRMD4B ASB15 ABCA1 TMPRSS12 RAPGEF4 CDH18 GBP4 LINC02908 ELAVL3 CRYBA4 TGM5 RYR2 ANG DUOX2 SPEF1 DSP ACTN3 EGFR SLC45A2 GRIA3
TGM3 CHIA RNF175 CNTNAP4 KLK11 SCN4B CSMD2 B4GALT6 NCF1C GJB5 TECTA NID1 VSX2 F13A1 NKD1 TDRD6 UGT1A8 XKR5 ARMS2 CHRM3 FAS XIRP1 OR1M1 BTNL2 CEACAM22P
IL21R PDE10A DUOXA1 UNC80 CLIC6 SLC26A9 LDLRAD1 GRM2 EPHA1 TBC1D26 NOX5 OR5AK2 CRTAC1 ASB2 MS4A10 SH2D5 NRXN1 FAM66B HTR2B CHST7 AIRE FOXI1 CD163 KIRREL1 GPR152
BEST2 PTH2 GPR18 CDS1 SFTPA2 IRGC FABP6 GNGT1 C8orf74 EXD1 SHROOM3 IHO1 FBLN1 TLL2 RASD2 NOBOX CD5 MMRN1 SNTG1 XIRP2 TDRD10 EBF1 TAS1R2 DNAJB8 PSG9
ACP7 GBP3 TRPC4 KIAA1755 ZNF682 TTC22 CIDEC OR2T2 ARSI CGA SIRPB1 LAD1 FLJ21408 PRSS42P MYL7 TLE1 CD180 ST6GAL2 ADAMTS5 CAGE1 NIPAL4 SLITRK1 EPS8L3 LAMA3 NECTIN1
TASL DNAH9 CDH1 OR4F6 SUSD4 PIGR ANGPTL7 SYN3 PLA2G10 SLC12A1 TRPM3 HYAL4 LOC283038 TSPAN12 CDH8 ITGA6 C9orf43 PROM1 TLL1 KCNQ1 SLC5A1 ZNF423 ATRNL1 IRF4 SCN1A
INA LGI2 TGFBR2 HDX ACTBL2 ADIPOQ ZBTB7C IDO2 LOC100289650 LMAN1L OR2B11 FAM180A EVPL PGLYRP3 HK3 ERMN FHIP1A OR52B2 RMST SPAG11A RSPH10B FBLN5 PLA2G4D DLEC1 PSG1
IZUMO2 IL12RB1 SLC1A2 DOCK1 TMEM63C LDHAL6A MSRB3 KCNA2 CHRM2 KRTAP4-11 SLC6A10P ZNF469 SLC5A11 TMPRSS2 TEX101 SCNN1B FHOD3 CNDP1 CD177 OR10V1 RIPOR2 TEX12 SPARCL1 LRGUK VWA5B1
ACTG2 KRT6B LGALS17A LOC283194 ADAD2 TMEM59L TMEM176A DYDC2 LILRB1 PIK3R5 UBL4B MPP4 FERMT1 ASXL3 XDH GBX1 MAP6 CD8B ALOXE3 CD300E PRTN3 SLC22A12 RPSAP52 GRIN2A TCP10L2
SH3BP4 HTR3A LOC340357 HOXA11 CCL5 DZIP1L CYP4A22 OR1F1 SEC14L4 ADAMTS2 GBX2 LOC149950 NLRC5 GZMB CPN1 CCDC3 TMEM270 TACSTD2 PVRIG BPESC1 RUFY4 KCNIP3 CFC1 SLC26A7 CBY3
VGLL3 SPSB4 PLAC1 SLC6A4 SEMA5B TBC1D29P KCNE4 ARHGAP31 RIMBP2 CPNE6 PHEX PHOX2B GALNT3 IL36R PROX2 FEZF1 TTC9 CDH13 MS4A2 GUCY1A2 SLC16A12 SCN3A GRIP1 MAJIN LPAR3
ZBTB20 MUC6 SERPINA11 TCL1B CCR6 ITLN1 ODF1 JPH2 DDX25 UST BHMT TAAR8 LOC338963 KRT39 PODN SLC45A1 KLK6 MDFI HRH4 GRM7 ZNF527 CELSR1 CHRNA1 TIMP4 DKKL1
OXER1 GABRG2 IL1RN ALOX15 SPIC TUB TCHHL1 KRT77 PCDHGC5 MT3 CALCR SLC15A1 SLC6A3 GPR62 GPR148 TRIM9 DUSP26 SLC25A47 CEACAM16 TPPP3 ROBO4 POM121L9P SCHIP1 ABLIM2 SYCP3
BRDT CTSW OR10P1 ETV3L ARMH1 GRIK3 CD6 C1QC CYP26B1 ST3GAL6 CDH17 SLC4A4 LILRA1 OGN PTGR1 GHR HHLA2 A4GNT MYCT1 EGR2 BARHL1 FNTB FBP2 LHCGR SLC47A1
NRSN1 PLEKHG4B SHROOM4 C8orf34 ALK SLC24A5 HBB ADRA2B CD96 RBM11 PLA2G3 PPIAL4C TREM1 MGP THNSL2 FCN3 MSGN1 CIROZ LRRTM1 TMEM151B SLCO3A1 C4BPB NKX2-5 MYT1 CCL25
CLVS1 RNASE4 KCNQ2 GNMT NOVA1 KCNV1 PRKD1 NPSR1 RD3 MRAS DKK3 KLHL31 ITPK1-AS1 MIAT CD34 NPFF LRIG3 CPXM2 GTSF1L PXDN TRPM8 LINC01600 MS4A14 XKR6 ZNF354C
TMEM132E CCDC60 ECT2L C10orf105 KCNJ18 KIF5C CTHRC1 DAO EPO LHFPL5 IGFL3 TSGA10IP DDX43 OR7A17 LILRA5 BFSP1 GPX1 MSI1 LRP2 SEZ6L FOXN1 CCDC110 ZSCAN4 NCF1B SPACA3

Perturbed factor: HMGN2 (DataSet_02_20)
